Organism: Homo sapiens
Source: Harmonizome dataset Tahoe Therapeutics Tahoe 100M Perturbation Atlas
Set type: drug perturbation
Association: gene-drug perturbation associations by differential expression of gene following drug perturbation
Measurement: gene expression by RNA-seq

Increased expression (100):
HSPA5, HSP90AA1, EEF2, UBC, SQSTM1, PSMD1, UBR3, SLC7A11, PSMD14, HSP90B1, SNX29, DLGAP3, TNKS, FAM219A, PSME4, UBR4, WARS1, TBCA, CLIP1, SLC38A6, BICD1, ANKFN1, PSMD11, PSMB7, CAMK2G,
EEF1A1, PLAA, NAA25, FLNA, FHAD1, DST, KCMF1, EPB41, KIF21A, VMP1, PSMD2, VCP, ZFAND5, HUWE1, ALS2, EPS15L1, ARIH1, SCD, RAD23B, IARS1, MYH14, BSDC1, PSMA7, MACF1, PHKB,
NSFL1C, DYNC1H1, SPTBN1, DNTTIP2, UFD1, CEP290, NSMAF, RPTOR, PTGES3, SLC7A1, LPIN1, GPATCH2L, LARGE1, HERC2, TXNL1, ERI3, PRDM16, SLC39A11, TRAPPC8, LPP, INVS, ASAP1, HSPA9, SLC10A7, LARP1,
RPS6KC1, CSNK1A1, ITPR2, ACO2, MPP2, PSMA5, PSMC3, VWA8, HYOU1, STK40, PSMC6, FN1, CORO1C, DDIT3, TACC2, NPLOC4, DCTN4, SEM1, USP14, NDRG1, RPL3, FTH1, RB1CC1, CFAP47, PSMD12

Decreased expression (100):
- PTMA (prothymosin alpha)
- ADAM10 (ADAM metallopeptidase domain 10)
- NFAT5 (nuclear factor of activated T cells 5)
- MINDY2 (MINDY lysine 48 deubiquitinase 2)
- AHNAK (AHNAK nucleoprotein)
- HSPH1 (heat shock protein family H (Hsp110) member 1)
- RPS6 (ribosomal protein S6)
- HSPB1 (heat shock protein family B (small) member 1)
- SOX6 (SRY-box transcription factor 6)
- RBMS3 (RNA binding motif single stranded interacting protein 3)
- MKI67 (marker of proliferation Ki-67)
- TMSB4X (thymosin beta 4 X-linked)
- EVI5 (ecotropic viral integration site 5)
- CCND1 (cyclin D1)
- EML4 (EMAP like 4)
- VCL (vinculin)
- TOP2A (DNA topoisomerase II alpha)
- PKM (pyruvate kinase M1/2)
- GOLGA4 (golgin A4)
- RPS8 (ribosomal protein S8)
- NBEA (neurobeachin)
- DNAJA1 (DnaJ heat shock protein family (Hsp40) member A1)
- CENPF (centromere protein F)
- CALM2 (calmodulin 2)
- PGK1 (phosphoglycerate kinase 1)
- CAMTA1 (calmodulin binding transcription activator 1)
- RPS2 (ribosomal protein S2)
- BMP10 (bone morphogenetic protein 10)
- ZNF292 (zinc finger protein 292)
- RPL26 (ribosomal protein L26)
- PYGB (glycogen phosphorylase B)
- FLNB (filamin B)
- TJP1 (tight junction protein 1)
- RBM39 (RNA binding motif protein 39)
- EZR (ezrin)
- RPL11 (ribosomal protein L11)
- RPL37A (ribosomal protein L37a)
- ERO1A (endoplasmic reticulum oxidoreductase 1 alpha)
- RPS3 (ribosomal protein S3)
- ECT2 (epithelial cell transforming 2)
- SERPINB1 (serpin family B member 1)
- RPL12 (ribosomal protein L12)
- S100A6 (S100 calcium binding protein A6)
- RPL19 (ribosomal protein L19)
- PRELID2 (PRELI domain containing 2)
- DPYD (dihydropyrimidine dehydrogenase)
- NUCKS1 (nuclear casein kinase and cyclin dependent kinase substrate 1)
- IMMP2L (inner mitochondrial membrane peptidase subunit 2)
- CACNB4 (calcium voltage-gated channel auxiliary subunit beta 4)
- QKI (QKI, KH domain containing RNA binding)
- TPT1 (tumor protein, translationally-controlled 1)
- SMC4 (structural maintenance of chromosomes 4)
- DIAPH3 (diaphanous related formin 3)
- TBL1XR1 (TBL1X/Y related 1)
- PPP3CA (protein phosphatase 3 catalytic subunit alpha)
- NAV2 (neuron navigator 2)
- NFIA (nuclear factor I A)
- SMNDC1 (survival motor neuron domain containing 1)
- EIF4A2 (eukaryotic translation initiation factor 4A2)
- ROCK1 (Rho associated coiled-coil containing protein kinase 1)
- CD47 (CD47 molecule)
- AP3B1 (adaptor related protein complex 3 subunit beta 1)
- B2M (beta-2-microglobulin)
- RPL35A (ribosomal protein L35a)
- PNISR (PNN interacting serine and arginine rich protein)
- MYO5C (myosin VC)
- AGAP1 (ArfGAP with GTPase domain, ankyrin repeat and PH domain 1)
- RPL36 (ribosomal protein L36)
- DSCAM (DS cell adhesion molecule)
- HNRNPU (heterogeneous nuclear ribonucleoprotein U)
- ZMYM2 (zinc finger MYM-type containing 2)
- MATR3 (matrin 3)
- SMYD3 (SET and MYND domain containing 3)
- SPRY1 (sprouty RTK signaling antagonist 1)
- BMP2K (BMP2 inducible kinase)
- TMEM65 (transmembrane protein 65)
- XPO1 (exportin 1)
- UBB (ubiquitin B)
- DLG1 (discs large MAGUK scaffold protein 1)
- MBNL1 (muscleblind like splicing regulator 1)
- CALU (calumenin)
- RBM25 (RNA binding motif protein 25)
- SLC38A2 (solute carrier family 38 member 2)
- EGFR (epidermal growth factor receptor)
- TEAD1 (TEA domain transcription factor 1)
- POTEF (POTE ankyrin domain family member F)
- FOXP1 (forkhead box P1)
- ARL6IP1 (ARL6 interacting reticulophagy regulator 1)
- ACTG1 (actin gamma 1)
- RPLP1 (ribosomal protein lateral stalk subunit P1)
- TPX2 (TPX2 microtubule nucleation factor)
- GLI3 (GLI family zinc finger 3)
- NUP58 (nucleoporin 58)
- RPS23 (ribosomal protein S23)
- WSB1 (WD repeat and SOCS box containing 1)
- RPL7 (ribosomal protein L7)
- KIF5B (kinesin family member 5B)
- NOP58 (NOP58 ribonucleoprotein)
- PABPC1 (poly(A) binding protein cytoplasmic 1)
- SDK1 (sidekick cell adhesion molecule 1)

Gene set: Bortezomib_SNU-1
Bortezomib perturbation in SNU-1 cell line (Tahoe Therapeutics)
